CPC005 HA1E 24H-cmpd-1-10.0
Homo sapiens, Enrichr library LINCS L1000 Chem Pert

Set type: genes differentially expressed after treatment with a drug or compound
Resource: https://clue.io/

Up-regulated or higher (72):
- ABCA5 (ATP binding cassette subfamily A member 5)
- ACAA2 (acetyl-CoA acyltransferase 2)
- AKIRIN2-AS1
- ALG12 (ALG12 alpha-1,6-mannosyltransferase)
- BCL2L10 (BCL2 like 10)
- BMP3 (bone morphogenetic protein 3)
- BMP7 (bone morphogenetic protein 7)
- C2CD2L (C2CD2 like)
- CA4 (carbonic anhydrase 4)
- CCDC144A (coiled-coil domain containing 144A)
- CCNB2 (cyclin B2)
- CCND2 (cyclin D2)
- CD33 (CD33 molecule)
- CDC40 (cell division cycle 40)
- CDK17 (cyclin dependent kinase 17)
- CEP104 (centrosomal protein 104)
- CFH (complement factor H)
- CHRNG (cholinergic receptor nicotinic gamma subunit)
- CTSB (cathepsin B)
- CXCR4 (C-X-C motif chemokine receptor 4)
- DPM2 (dolichyl-phosphate mannosyltransferase subunit 2, regulatory)
- DTNB (dystrobrevin beta)
- EI24 (EI24 autophagy associated transmembrane protein)
- EIF1 (eukaryotic translation initiation factor 1)
- EIF2B3 (eukaryotic translation initiation factor 2B subunit gamma)
- EPHA7 (EPH receptor A7)
- ERLIN1 (ER lipid raft associated 1)
- FGF5 (fibroblast growth factor 5)
- FGFR3 (fibroblast growth factor receptor 3)
- GAPDH (glyceraldehyde-3-phosphate dehydrogenase)
- GFPT2 (glutamine--fructose-6-phosphate transaminase 2)
- GPATCH1 (G-patch domain containing 1)
- HDAC6 (histone deacetylase 6)
- HTR3A (5-hydroxytryptamine receptor 3A)
- IGHM (immunoglobulin heavy constant mu)
- IMPG1 (interphotoreceptor matrix proteoglycan 1)
- ITGA2B (integrin subunit alpha 2b)
- KIF5C (kinesin family member 5C)
- LAMB1 (laminin subunit beta 1)
- LINC01565 (long independently transcribed non-coding RNA 1565)
- LMO4 (LIM domain only 4)
- NEU2 (neuraminidase 2)
- NPDC1 (neural proliferation, differentiation and control 1)
- NR0B2 (nuclear receptor subfamily 0 group B member 2)
- NTRK2 (neurotrophic receptor tyrosine kinase 2)
- ODR4 (odr-4 GPCR localization factor homolog)
- OGT (O-linked N-acetylglucosamine (GlcNAc) transferase)
- PDX1 (pancreatic and duodenal homeobox 1)
- PLS1 (plastin 1)
- PRAF2 (PRA1 domain family member 2)
- PRPF18 (pre-mRNA processing factor 18)
- PTK2B (protein tyrosine kinase 2 beta)
- RNH1 (ribonuclease/angiogenin inhibitor 1)
- SMC1A (structural maintenance of chromosomes 1A)
- TGFB2 (transforming growth factor beta 2)
- TJAP1 (tight junction associated protein 1)
- UBE2C (ubiquitin conjugating enzyme E2 C)
- WASHC3 (WASH complex subunit 3)
- ZNF443 (zinc finger protein 443)
- ZNF512B (zinc finger protein 512B)
- ZNF783 (zinc finger protein 783)
- ZNF787 (zinc finger protein 787)
- ZNF79 (zinc finger protein 79)
- ZNF83 (zinc finger protein 83)
- ZNHIT2 (zinc finger HIT-type containing 2)
- ZNHIT3 (zinc finger HIT-type containing 3)
- ZNHIT6 (zinc finger HIT-type containing 6)
- ZSCAN12 (zinc finger and SCAN domain containing 12)
- ZSCAN2 (zinc finger and SCAN domain containing 2)
- ZSCAN5A (zinc finger and SCAN domain containing 5A)
- ZSWIM1 (zinc finger SWIM-type containing 1)
- ZWILCH (zwilch kinetochore protein)

Down-regulated or lower (113):
- ABCC3 (ATP binding cassette subfamily C member 3)
- ABCE1 (ATP binding cassette subfamily E member 1)
- ABCG1 (ATP binding cassette subfamily G member 1)
- ACACB (acetyl-CoA carboxylase beta)
- ACTG1 (actin gamma 1)
- ADCY2 (adenylate cyclase 2)
- AICDA (activation induced cytidine deaminase)
- AKT1 (AKT serine/threonine kinase 1)
- AMD1 (adenosylmethionine decarboxylase 1)
- ANAPC5 (anaphase promoting complex subunit 5)
- ANKRD36BP2 (ankyrin repeat domain 36B pseudogene 2)
- ARHGAP28 (Rho GTPase activating protein 28)
- ARID5B (AT-rich interaction domain 5B)
- ARL4D (ARF like GTPase 4D)
- ARPP19 (cAMP regulated phosphoprotein 19)
- ASAH1 (N-acylsphingosine amidohydrolase 1)
- ATP6V1D (ATPase H+ transporting V1 subunit D)
- BAZ2A (bromodomain adjacent to zinc finger domain 2A)
- BCLAF1 (BCL2 associated transcription factor 1)
- C11orf71 (chromosome 11 open reading frame 71)
- C14orf93 (chromosome 14 open reading frame 93)
- CA12 (carbonic anhydrase 12)
- CALM1 (calmodulin 1)
- CALR (calreticulin)
- CALU (calumenin)
- CAMLG (calcium modulating ligand)
- CBFA2T2 (CBFA2/RUNX1 partner transcriptional co-repressor 2)
- CBLB (Cbl proto-oncogene B)
- CCDC59 (coiled-coil domain containing 59)
- CCL18 (C-C motif chemokine ligand 18)
- CD3G (CD3 gamma subunit of T-cell receptor complex)
- CD4 (CD4 molecule)
- CD7 (CD7 molecule)
- CDK16 (cyclin dependent kinase 16)
- CDKN2D (cyclin dependent kinase inhibitor 2D)
- CES3 (carboxylesterase 3)
- CHI3L1 (chitinase 3 like 1)
- CIAO3 (cytosolic iron-sulfur assembly component 3)
- CLEC5A (C-type lectin domain containing 5A)
- CNOT3 (CCR4-NOT transcription complex subunit 3)
- CNOT8 (CCR4-NOT transcription complex subunit 8)
- COASY (Coenzyme A synthase)
- COCH (cochlin)
- COLGALT2 (collagen beta(1-O)galactosyltransferase 2)
- COPZ2 (coat protein complex I subunit zeta 2)
- CSGALNACT2 (chondroitin sulfate N-acetylgalactosaminyltransferase 2)
- CTAG2 (cancer/testis antigen 2)
- CTRL (chymotrypsin like)
- CYP4B1 (cytochrome P450 family 4 subfamily B member 1)
- DAZAP1 (DAZ associated protein 1)
- DCK (deoxycytidine kinase)
- DDX3X (DEAD-box helicase 3 X-linked)
- DECR1 (2,4-dienoyl-CoA reductase 1)
- DHX9 (DExH-box helicase 9)
- DICER1 (dicer 1, ribonuclease III)
- DSG2 (desmoglein 2)
- DUSP3 (dual specificity phosphatase 3)
- EID1 (EP300 interacting inhibitor of differentiation 1)
- FAIM (Fas apoptotic inhibitory molecule)
- FBXL12 (F-box and leucine rich repeat protein 12)
- FLAD1 (flavin adenine dinucleotide synthetase 1)
- FNDC4 (fibronectin type III domain containing 4)
- FOLH1 (folate hydrolase 1)
- GAB2 (GRB2 associated binding protein 2)
- GABRB3 (gamma-aminobutyric acid type A receptor subunit beta3)
- GHRHR (growth hormone releasing hormone receptor)
- GPLD1 (glycosylphosphatidylinositol specific phospholipase D1)
- GUCY1A2 (guanylate cyclase 1 soluble subunit alpha 2)
- ID4 (inhibitor of DNA binding 4)
- IKBKE (inhibitor of nuclear factor kappa B kinase subunit epsilon)
- IQGAP1 (IQ motif containing GTPase activating protein 1)
- ISL1 (ISL LIM homeobox 1)
- KDELR2 (KDEL endoplasmic reticulum protein retention receptor 2)
- KDSR (3-ketodihydrosphingosine reductase)
- KIAA0485
- KRT31 (keratin 31)
- LRRC41 (leucine rich repeat containing 41)
- LSR (lipolysis stimulated lipoprotein receptor)
- MAPKAPK2 (MAPK activated protein kinase 2)
- MYL9 (myosin light chain 9)
- MYO10 (myosin X)
- NABP1 (nucleic acid binding protein 1)
- NAV2 (neuron navigator 2)
- NENF (neudesin neurotrophic factor)
- NPR2 (natriuretic peptide receptor 2)
- NUS1P3 (NUS1 pseudogene 3)
- OGDH (oxoglutarate dehydrogenase)
- OGFOD3 (2-oxoglutarate and iron dependent oxygenase domain containing 3)
- OXA1L (OXA1L mitochondrial inner membrane insertase)
- PDE4DIP (phosphodiesterase 4D interacting protein)
- POP4 (POP4 ribonuclease P/MRP subunit)
- PPFIBP2 (PPFIB scaffold protein 2)
- PPIA (peptidylprolyl isomerase A)
- PRCP (prolylcarboxypeptidase)
- PSMD9 (proteasome 26S subunit, non-ATPase 9)
- RALA (RAS like proto-oncogene A)
- RECK (reversion inducing cysteine rich protein with kazal motifs)
- REX1BD (required for excision 1-B domain containing)
- SHB (SH2 domain containing adaptor protein B)
- SORBS3 (sorbin and SH3 domain containing 3)
- SPAG7 (sperm associated antigen 7)
- STAMBP (STAM binding protein)
- TCERG1 (transcription elongation regulator 1)
- TCF20 (transcription factor 20)
- TM9SF3 (transmembrane 9 superfamily member 3)
- TMED10 (transmembrane p24 trafficking protein 10)
- TMEM109 (transmembrane protein 109)
- TP53BP1 (tumor protein p53 binding protein 1)
- TWF2 (twinfilin actin binding protein 2)
- WASF3 (WASP family member 3)
- XBP1 (X-box binding protein 1)
- ZBTB3 (zinc finger and BTB domain containing 3)
- ZNF629 (zinc finger protein 629)
